# CPC017 NPC 24H-pkc-412-10.0

Organism: Homo sapiens
Source: Enrichr library LINCS L1000 Chem Pert
Set type: genes differentially expressed after treatment with a drug or compound
Resource: https://clue.io/

Up-regulated or higher (45):
- ADH5 (alcohol dehydrogenase 5 (class III), chi polypeptide)
- ADRA1A (adrenoceptor alpha 1A)
- AGFG2 (ArfGAP with FG repeats 2)
- AK2 (adenylate kinase 2)
- ASB8 (ankyrin repeat and SOCS box containing 8)
- AURKA (aurora kinase A)
- BLTP2 (bridge-like lipid transfer protein family member 2)
- CD93 (CD93 molecule)
- CEP104 (centrosomal protein 104)
- CLCNKB (chloride voltage-gated channel Kb)
- CLN5 (CLN5 lysosomal BMP synthase)
- CTF1 (cardiotrophin 1)
- CTRB2 (chymotrypsinogen B2)
- CYP1A2 (cytochrome P450 family 1 subfamily A member 2)
- DEPTOR (DEP domain containing MTOR interacting protein)
- DTNA (dystrobrevin alpha)
- ESR1 (estrogen receptor 1)
- FAM50A (family with sequence similarity 50 member A)
- FBLN2 (fibulin 2)
- HAVCR1 (hepatitis A virus cellular receptor 1)
- HUS1 (HUS1 checkpoint clamp component)
- IFNGR1 (interferon gamma receptor 1)
- IMPG1 (interphotoreceptor matrix proteoglycan 1)
- ITGBL1 (integrin subunit beta like 1)
- ITIH3 (inter-alpha-trypsin inhibitor heavy chain 3)
- KAT8 (lysine acetyltransferase 8)
- KCNAB1 (potassium voltage-gated channel subfamily A regulatory beta subunit 1)
- LSM14A (LSM14A mRNA processing body assembly factor)
- MAP2K2 (mitogen-activated protein kinase kinase 2)
- MBNL1 (muscleblind like splicing regulator 1)
- MEIS3P1 (Meis homeobox 3 pseudogene 1)
- MLNR (motilin receptor)
- NBR1 (NBR1 autophagy cargo receptor)
- NCR3 (natural cytotoxicity triggering receptor 3)
- NPDC1 (neural proliferation, differentiation and control 1)
- NRXN2 (neurexin 2)
- OPRPN (opiorphin prepropeptide)
- OR1D2 (olfactory receptor family 1 subfamily D member 2)
- RAB2A (RAB2A, member RAS oncogene family)
- RFX1 (regulatory factor X1)
- TCTA (T cell leukemia translocation altered)
- TDRD3 (tudor domain containing 3)
- UBAP2L (ubiquitin associated protein 2 like)
- WSB1 (WD repeat and SOCS box containing 1)
- ZKSCAN5 (zinc finger with KRAB and SCAN domains 5)

Down-regulated or lower (48):
- ABCA2 (ATP binding cassette subfamily A member 2)
- ACSBG1 (acyl-CoA synthetase bubblegum family member 1)
- ADCY2 (adenylate cyclase 2)
- AICDA (activation induced cytidine deaminase)
- ALAD (aminolevulinate dehydratase)
- APOC4 (apolipoprotein C4)
- APRT (adenine phosphoribosyltransferase)
- AQP1 (aquaporin 1 (Colton blood group))
- ARL1 (ARF like GTPase 1)
- ASGR2 (asialoglycoprotein receptor 2)
- ATP2B3 (ATPase plasma membrane Ca2+ transporting 3)
- BCLAF1 (BCL2 associated transcription factor 1)
- BLCAP (BLCAP apoptosis inducing factor)
- C6orf62 (chromosome 6 open reading frame 62)
- CADM4 (cell adhesion molecule 4)
- CALCOCO1 (calcium binding and coiled-coil domain 1)
- CAPN10 (calpain 10)
- CCN2 (cellular communication network factor 2)
- CD59 (CD59 molecule (CD59 blood group))
- CD7 (CD7 molecule)
- CDK2 (cyclin dependent kinase 2)
- CEACAM5 (CEA cell adhesion molecule 5)
- CEBPE (CCAAT enhancer binding protein epsilon)
- COASY (Coenzyme A synthase)
- DEPDC5 (DEP domain containing 5, GATOR1 subcomplex subunit)
- DHRS12 (dehydrogenase/reductase 12)
- DKC1 (dyskerin pseudouridine synthase 1)
- DLGAP1 (DLG associated protein 1)
- DOT1L (DOT1 like histone lysine methyltransferase)
- DYNC2LI1 (dynein cytoplasmic 2 light intermediate chain 1)
- EED (embryonic ectoderm development)
- EPAS1 (endothelial PAS domain protein 1)
- ETS2 (ETS proto-oncogene 2, transcription factor)
- FAM149B1 (family with sequence similarity 149 member B1)
- FOLH1 (folate hydrolase 1)
- GATA1 (GATA binding protein 1)
- GID8 (GID complex subunit 8 homolog)
- HFE (homeostatic iron regulator)
- HMBS (hydroxymethylbilane synthase)
- HMGCS1 (3-hydroxy-3-methylglutaryl-CoA synthase 1)
- HNRNPH2 (heterogeneous nuclear ribonucleoprotein H2)
- KHDC4 (KH domain containing 4, pre-mRNA splicing factor)
- MAPKAPK5-AS1 (MAPKAPK5 antisense RNA 1)
- NTRK2 (neurotrophic receptor tyrosine kinase 2)
- OSER1 (oxidative stress responsive serine rich 1)
- RARB (retinoic acid receptor beta)
- RUVBL1 (RuvB like AAA ATPase 1)
- TGFBR2 (transforming growth factor beta receptor 2)
